Organism: Homo sapiens
Source: Harmonizome dataset LINCS L1000 CMAP Chemical Perturbation Consensus Signatures
Set type: small molecule perturbation
Association: gene-small molecule associations by differential expression of gene following small molecule perturbation
Measurement: gene expression by L1000 assay

Increased expression (268):
SYNDIG1, PDE9A, DHRS2, MAGEH1, TMEM50A, TMEM165, PCDHB3, PFKFB4, HNF1B, ASIC4, PPIA, OBSCN, SCNN1B, PDSS2, ADAMTSL4, PDIA5, OR2H1, SLC5A5, FRAS1, SLPI, LOX, RMI1, CCNC, FANCE, ASF1A,
IL36A, PSCA, CCNH, RAB5IF, TTYH1, VGLL1, AQP2, SLC22A8, PRRX2, COPZ2, TRIM5, GDPD3, DLX6, VAMP7, S100A4, INPP1, VPS9D1, PPIC, WFDC8, LAMTOR3, SGCE, PKLR, FCAR, ZNF14, GAS1,
TWIST1, LGI2, MKRN3, AQP7, PAMR1, OLIG2, CACNG5, PCDHB12, TRIM25, USP20, MAP2, SMC4, CRYZ, CYRIB, PKD2L1, FGF6, EMC7, ATP5PO, KHDRBS2, NBR2, DONSON, IL1R2, IRS1, NKX6-1, CA7,
MOCS2, DZANK1, ROPN1B, HDAC3, C1QL1, SMCHD1, SLC13A4, TULP1, ZBTB24, IBA57, MMD, RBBP8, CFAP70, RNF141, ZNF816, VDAC1, WWC1, CLDN15, BET1, HIBCH, LYPLA1, ZNF778, CD1A, IGF2-AS, TMEM106B,
CRYBB2, PRPF38B, F13A1, PSME3IP1, SLC4A4, LSM6, MYDGF, CH25H, ADAMTS13, SLC6A7, FBLN2, NHERF4, DYNC2H1, RBPJL, PAICS, GJC2, NFIC, WWTR1, ECHDC1, RNF138, MRTFB, PCDH17, TUBA4B, CDC14B, HEATR6,
SCN5A, ARSF, MME, PCMT1, EMC8, ANXA11, LAMA2, TSPYL5, ANPEP, ZNF562, RPS18, LPCAT3, SLCO2B1, SMARCA5, SOBP, CTRB2, PPID, POU3F4, CHRNA2, KMT2D, NFIX, TGFBR3, B4GALNT1, KRT17, RRH,
CHMP2B, LMO2, CLDN17, PIWIL2, CLUL1, PRRG3, FZD1, DPY19L1, SERPINB13, HIGD1A, VAPB, CST8, AMD1, TMEM267, AHI1, PNMT, JMJD7, TREML2, PDGFC, TMEM50B, PRDM12, OSGEPL1, SPCS3, CP, IFNB1,
GUCA1B, PLSCR1, KCNF1, CREB1, TMEM208, EEF1AKMT2, AQP5, BMPR1A, CASP4, ERC1, PCDHB13, PRKD3, RPS23, GPR20, PLXNB1, MFAP4, ARHGEF18, HADHA, ADAM8, TMEM40, PDXK, ALPP, SLC18A3, CCL22, PRRX1,
CPM, ZZZ3, WNT8B, OLFML3, PTH1R, PCDHA3, PDIA2, MYNN, CYB5B, RUNX3, SMNDC1, FAM114A2, PMS1, CATSPERZ, KDELR2, ATF1, DHX40, MYCBP, KRT83, ENOSF1, DECR1, ADSS2, SMCP, TSPAN31, OPRL1,
SLC35D2, PCDHGA9, INSL5, CTRC, SEPTIN8, RAPGEF3, WWC2, CLUHP3, ADIPOQ, KCNH4, ERCC8, SEC23IP, CORT, CYP26B1, COASY, KIF2A, POLR2K, ARFIP1, DNAH3, MCMBP, CETN2, NPAS2, HRH2, PHKG1, FAS,
SLC5A2, HAUS7, OVOL1, AGFG2, ARL2BP, KCNJ5, CLDN8, PYY2, TPSG1, SLC1A3, KLHL1, PANK2, SPINK5, PTPRO, GOLM1, SELPLG, VIPR2, MUC1

Decreased expression (310):
NPVF RPA4 SH2B1 MARCKSL1 LAG3 HEXA ITGB1BP2 SCCPDH CTAGE1 DNAJC28 BMP6 GNRHR EIF3D RAB26 KCNV1 SLC25A38 STK25 KIAA1549L ADRM1 XRCC6 RPIA DIAPH2 LASP1 ETFA IL3
SEC14L4 FXR2 APOBEC1 CCRL2 POU1F1 FYCO1 SCN4A IFNA5 PCYT1B SCAPER LGALS2 COL21A1 TMEM39B FBXO28 ACADVL LONRF3 ANKRD34C EEF1A2 CNOT9 CYP7A1 CRTAM ECHDC2 DCAF1 CLEC1A ZNF668
MCTP1 DHRS3 ARHGEF26 MMRN1 COL19A1 MGAT4C CSF2RB TRIM48 SIGLEC6 PDE1C GSC2 SLC8A1 ATP8A2 GCM2 XCR1 USP48 EIF3L B3GAT3 TSBP1 PCDHA6 MIA2 CFAP68 ZNF41 GID4 SCLY
RGS11 TRPC5 H2BC14 CDKL5 EIF2D NCDN GLRA1 LRCH1 TLR8 CENPM RBCK1 LINC00588 OTOR MAGEC3 ZSCAN31 CEACAM6 ZIC4 CUL3 SLC4A1 ZNF391 KCNH1 GNG13 ZNF80 GNAT3 MAGIX
CHST7 POMGNT1 FOXN1 USP3 CD1D NSUN5 ZRSR2 LRRC31 NIPSNAP3B SPTA1 CALCOCO1 CAMTA1 SCO2 FSHR TIMM22 EIF2B1 MYH8 RAPGEF4 UNC93A BIK OR2J3 TNFRSF25 MC2R PADI4 ZNF695
FCN1 MYRIP PTEN GSPT1 MED15 DYSF ABCB9 ZNF549 GRM7 GPR22 ZNF674 EEF1A1 CAMK2B ZNF34 TAS2R16 SBNO1 TNFSF15 HNRNPA1 TBC1D30 CD63 BAIAP2L2 LIN37 JHY AHSP RNF10
HNRNPA3P1 SLC22A3 RPSA TFF3 MYL4 TRIM3 RNF41 UQCRC1 RRAGB SLC2A4RG RBMY2FP ZIC3 NDUFA10 ZNF214 BDH1 AJAP1 NONO TTLL1 BRAP DNASE2 KIAA0930 SERTAD3 NMBR ZNF232 IL1RAPL1
SHROOM2 GPATCH2L TGM2 ZBTB7A ADGRV1 FXYD1 ZNF345 ATG4A NDUFS2 GABRA6 AAK1 BSDC1 MTRF1L HBD LINC01278 GTF2F2 IL33R PDE5A GDF11 MTMR8 ABCF1 TMEM144 GPX5 MRM3 RUNX2
NSUN7 ATP5F1B NELL2 RGS3 NAGA CORO1B JUP ZNF550 PCBP2 CD96 ASPSCR1 PWAR5 HIGD2A GGA1 UXT DCHS1 ABCC9 FKBP15 PFN1 FAM114A1 CD160 IGSF6 GNB1 PLCB4 FOXN2
MROH9 RUSC1 RHBDF2 RNF187 LONP1 TFIP11 PRPF6 GZMK GTSE1 DDX41 RAVER2 GRN SELENBP1 PLAC1 SLC25A31 BPHL ZNF780B IL10 GYPA CCNA1 CDH13 TAB1 ARSL MTMR14 CCL7
UBAC1 PSORS1C1 CADM4 FBXO4 PPP1R14D PHB2 SNCA CD72 FN3KRP PAX4 HMGB1 CEP112 DGKE SELE SAMHD1 PLEK2 PPP1R12B ZBTB33 SPINT2 MAPK11 CC2D2B IRF6 KCNMA1 ADH6 BAG6
FOXK2 HDLBP DIAPH3 XKR8 SUSD5 FOXD3 VENTXP1 FOXM1 L1TD1 ARMH3 ATP1B4 NPBWR2 TAS2R9 HNRNPM CYP3A7 CEP131 FAU STAT4 TBK1 CKAP5 TAS2R7 KLRK1 NR1H2 PPP1CC MAST2
SAP30BP TMEM8B SERPINB1 SCGN PDZRN4 SART1 YOD1 VPS37C IDH3B ITGB3

Gene list: BRD-K40143134
